Gene list: CDC7_knockdown_109_GSE27869
Species: Homo sapiens
Database: Harmonizome dataset GEO Signatures of Differentially Expressed Genes for Kinase Perturbations
Study: GSE27869
Link: http://www.ncbi.nlm.nih.gov/geo/query/acc.cgi?acc=GSE27869
Set type: kinase perturbation
Association: gene-kinase associations by differential expression of gene following perturbation of kinase
Measurement: gene expression by microarray

Increased expression (300):
RPS16, LNX1, ZNF548, MTCH2, CHEK1, MESD, RPL18A, TMA7, ZNF304, CCN2, TOMM7, RDH14, DCAF7, YIPF6, RSL24D1, SAMM50, PTP4A2, NUBP2, DNAJC3, NOAZFP, DDX54, DERL2, TRDMT1, STUB1, DGLUCY,
TLE1, SS18L1, CCDC3, FERRY3, STEEP1, EBPL, MCRIP1, TMEM127, VPS37C, RPS27, PDHA1, ARHGEF26, KCTD15, COX7C, LTAP1, GPN3, NIT1, BNIP3, LRP5L, SNU13, FAHD1, TBCK, TIMP3, UBE2H, KLHL35,
ATP5F1B, SRP72, ECHDC1, RIOK2, TIMM13, NDUFA2, MAP4, HMGN3, PHAX, DPP8, HP1BP3, DYNC1H1, STAM, GDF9, NFX1, NEK2, RRP15, ZNF184, NBAS, CASS4, LEMD2, CLEC11A, ZNF783, REEP3, RTBDN,
NPAS2, KIAA0753, CLTC, SNX7, VPS4B, GSPT1, YTHDF1, TTC4, HPGDS, TAMALIN, SDC1, MGAT1, SMUG1, SPICE1, CCT4, CLPX, GRAMD2A, SCN8A, MTF2, PDIA3, PARVA, VANGL2, CFAP20, NPRL2, EIF4ENIF1,
FARSB, LOC389906, YME1L1, LOC153811, SMC1A, AIMP2, AAK1, CAMLG, DYRK4, PLS3, DNMT3L, SSU72, PEX2, IKBKG, TMEM126A, ATP5PO, MRPL16, COX7B, CCT7, PSME2, TMEM87A, ATP5ME, SNRNP70, ZSCAN5A, FHIP1B,
PCDHGA11, CENPH, SRP54, PCNT, DHX58, STRN3, NMUR2, MIS12, TNFRSF11B, GGCT, DNAJC7, HEXIM1, TPPP, MCAT, LAGE3, MARCHF6, TM2D3, PSMA7, GNPTG, SMAD2, AURKC, PRR13, MRPL1, RHBDD1, ARF1,
ERCC6L2, STX1A, ACTR2, KBTBD2, ZFYVE21, YBEY, STAT5A, SLC35F2, CLDN1, NUDT15, SH3BGRL, TTC13, MKRN1, COX18, TGS1, RAB8A, TMEM237, RPL36AL, CAPZA1, MID2, DUSP2, PARL, KLK2, IMP3, OCEL1,
SLC12A2, TNKS2, LSM1, NCAPG2, IPO4, EEF1D, TUT1, NEDD9, FAM20B, KDM4B, UBE2O, NDUFS2, CCNYL1, DNMT3A, SNX11, BBS9, NAA10, SKA2, UBE2C, NOTCH2, NT5DC1, PLEKHO2, MACF1, ZNF606, B3GALNT1,
GDAP2, VPS26C, MDC1, MTO1, WDFY1, PCNP, ATP5MK, TMOD3, MRPS28, CDAN1, PTPDC1, PKN3, PRUNE1, DAD1, LRRC46, ZMAT3, NDST1, PSMG3, ACTR10, FHIP2A, C2CD2, MORC2, FBXO22, SLC22A12, MYOD1,
ZNF563, KDELR2, FAM89B, KIAA1586, TM9SF1, SEC14L1, CKS2, DDX43, MRPS31, IGBP1, PDCD6, PHF21B, TBC1D20, DHRS7B, PLA2G12A, ARL5B, PLEK, PTK7, DKFZP586I1420, AMMECR1L, CHPT1, GTF2H3, SRSF3, SYT3, ACTR3B,
FUT4, MRPS26, SPCS3, ANO10, SLTM, COMMD9, PIGN, RTP3, AGPAT3, ACSL5, EIF3H, NAGPA, BTD, ERICH1, PLCXD1, CYB561, ASMTL, ALDH9A1, BBOF1, UBXN7, MBTPS2, MED8, ARHGEF9, HLX, DPY19L1,
DHX30, DDX20, UBE2J1, HACD4, ETS2, ABCF1, ARC, CCDC91, FGF6, CCNT2, PYGB, MAN2C1, BABAM1, ZNF143, EIF4G1, MPC2, KPNA2, RGS19, ATXN3, RPL19, PSMA2, CLEC2D, TXNDC15, UPK3B, ATP5F1C

Decreased expression (300):
PDHB, UBE2R2, TCEAL8, DCAF13, PSMA1, COX5A, MMADHC, SPCS2, SCNM1, TRAPPC4, TM2D2, TIMM50, NDN, IFT46, OXSR1, HNRNPA3, TGOLN2, HAT1, CHST14, SCARF2, KIAA1549, NDUFB2, UCHL3, NDUFAB1, NDUFA8,
WWC2, SRPRA, OSBPL1A, BABAM2, CHEK2, NOP10, RPS3, ACP2, CHSY1, SMIM7, UBE3C, BUD13, SOD1, CRBN, FAM234A, PIK3C2A, CDC7, STX6, NBR1, PEBP1, PRPF18, KGD4, TIMM17B, PIP4K2C, HIF1AN,
BTBD10, TTC1, STX2, AKR1A1, ERP29, NAXD, PPA1, PAK1, USP39, DUSP14, FLAD1, CCDC25, ZNF622, PIP4K2B, ERLIN1, TPGS2, ZMPSTE24, BLTP3A, GNE, COQ2, CDC40, DCUN1D1, UBE2T, GARS1, RNF141,
C8orf33, SUGT1, MRPL45, MADD, SNX17, TRIB3, TMEM263, SLC35B3, SEPTIN2, NTPCR, ETV5, POT1, HYPK, WDR77, WDR4, AHNAK, ERCC8, ZSCAN26, EIF2B2, MTAP, PPP1R14B, C19orf12, DDX19B, DALRD3, SUMO1,
FBXO5, ERO1A, TPST1, ATP5MC3, SNRNP35, GLYATL2, NDUFS3, E2F4, TYRO3, FKBP1B, CUEDC1, DET1, CHFR, UBE2E3, FSCB, ENOX2, TBC1D9, IPO11, MANF, TMEFF1, ANKRD49, PRDM4, SFTPB, TCP1, NFIL3,
CTBP2, LRRC3B, UTP4, NUP37, ZNF697, CFHR5, GGCX, GLO1, UVRAG, TRMT9B, GSTA4, PISD, PCK2, ASNSD1, FAM135A, PLCL2, GLUL, NREP, STX7, USP10, MTERF3, KPNB1, PRPF38B, PCYT1A, DVL3,
HEBP1, MRFAP1, DLGAP4, MRPS18C, CCDC69, CACYBP, FURIN, YIPF3, PSMC1, ZNF225, THSD4, NTN3, ARPC1B, SWT1, ELOC, HDAC4, PARK7, DUSP15, STX4, WDR26, PSME3IP1, KRAS, NCR3LG1, TYMS, GTF2I,
SCO2, HLCS, HGF, ZCCHC9, PRSS2, EP400, ARFRP1, METTL9, SRGAP2, DYNLRB1, ERGIC2, UQCRQ, DCTN6, NOTCH2NLA, RELA, TMX2, ZDHHC16, PHKG1, GLIPR1, PRPS1, NAT14, SETD2, HNF1A, BCAP29, ZC3H14,
SERINC3, MYOM3, PRUNE2, DPP4, PJA1, PRR15L, SUMO3, CHURC1, APBA1, GDE1, CTDSPL, AMDHD2, NDUFA12, RPS15A, FASTKD2, ID2B, EIF2AK1, POLR2H, ESYT2, CHTOP, AKR1B1, MSANTD4, GEMIN2, FAM3C, ARAP1,
TIPRL, BAG3, DDX1, NAA20, USP35, ANXA10, ZDHHC17, DHFR, PLIN2, GABPB1, LRP11, RLBP1, ELL3, BAP1, MARK3, S100A16, MGLL, ZNF766, BAG5, SOBP, DAP3, TMEM106C, HMGXB4, SAP130, CACNG2,
ARF3, SH3GL1, PDPK1, TRIM66, CLCC1, XRCC6, TMEM181, SYNDIG1, PCID2, RIPK2, STARD3NL, DUSP12, TOR3A, RPRD1A, VCP, NOL8, CTNND1, STRADB, RFC4, GMEB2, B3GNT7, INF2, ZNF451, OSGEPL1, ATE1,
MSRA, SRGAP1, ZEB1-AS1, PPM1G, NSUN2, MSL1, YIPF1, PCDHGC3, WBP4, AVPR1A, ASB7, DYRK1A, RPS6KA6, ZNF582, BAG6, PRKAR2A, BCAS4, CUTA, SLC25A16, RFX5, ZNFX1, KTI12, C18ORF21, SLIRP, TPP2
